GSE158834 11 V 6 PALMITIC ACID HUMAN
Homo sapiens, Enrichr library RummaGEO DrugPerturbations 2025

Study: GSE158834
Set type: genes differentially expressed after treatment with a drug or compound
Resource: https://rummageo.com/

Up-regulated or higher (236):
ATAD3B ZFC3H1 ALKBH6 PCYT2 PCDHA2 CLSPN BORCS8 CDC37 LAS1L GGA3 GORASP1 NRP1 CDC6 IDH3B MFN2 MRM1 PGAP3 PINK1 RRBP1 DNAJB1 TELO2 PDK2 PIGM TRMT2B SLC39A6
CC2D1B RTKN TPRG1L SNX8 GATD3 UNKL HIF1AN MCM4 MCOLN1 PYDC1 GINS4 RAI2 WDR55 AKAP1 RBM14-RBM4 LRP2 DPP3 ZNF671 HSPA1B STK11IP ABCC10 CYBC1 TSPYL4 CORO6 RRP1B
KNOP1 TUBG1 ENTR1 USB1 EPHA7 MRPL30 QPCT AKT2 CDK11B ADARB1 ZIK1 POMT1 CENPW TRIM45 MAPRE2 MAT2A ACTR5 GEMIN5 GANC ARHGEF26 RHPN1 RBM4 MON1B ARHGEF16 SPAG5
HEXIM1 SPC24 DCAF8 SLC8B1 LAP3 CD9 GPX3 CYB5A MRPL41 FUS ATG9A MAP2K6 GCDH PTGES2 MTHFR CDK20 PLEKHM1 TRAPPC2L CHMP1B GNL3L CIAO3 REX1BD RABL6 WDR1 C21orf58
SRBD1 RAB1B SLC29A3 ACAA1 MYH14 CTSD LPCAT4 ZNF320 NUDT16 PCGF3 PCNT FTSJ3 WRAP73 EIF4G1 SARS2 RECQL4 TRADD PUDP GM2A CHST12 SKIC2 HSPA8 LETM1 MTMR1 GATD1
CDKN2B PPAN-P2RY11 CLN6 WASHC2A ERCC6L ANAPC2 HSPH1 EFHD2 MBD1 PNISR TRNT1 STAT1 MCCC2 TSPAN17 DUS3L FASTKD2 TAOK2 CLSTN1 LRIG1 GIGYF1 EPM2AIP1 KAT2A CTSA LAMP1 PWP2
HSPA1A NR2F1 DOK3 COLGALT1 PYCR3 TUBB ATG2A ENGASE DHRS11 UHRF1 CSTF2T WFS1 BRD9 NADSYN1 PSMD2 UPF1 MROH1 AK1 APEH SHKBP1 DUSP22 ARMC6 GPATCH4 DDX42 KLHL17
ATP6V1C1 SPATA31H1 ADISSP SLC35E2B NAGPA METTL13 SLIT2 STEEP1 LRRC45 TRO MFSD12 ERAP2 STXBP2 PIGQ CPPED1 PAF1 SLC36A1 SLC12A9 EFR3A ASB16 MAP1LC3A PNPO PIGW ISOC1 PSPC1
TMEM201 VPS18 SRSF6 PPARGC1B DDX46 INTS11 ZNF701 TAF1C UMPS CTNNB1 SAMD9 ZNF331 SRSF7 ERGIC1 RPUSD1 GNAL MRPS25 NOL6 DBNL TUBB4A DYNC1LI2 PCDHA3 ADGRE5 MARCHF2 FA2H
HSPA2 PEPD ICMT HSPA4 SACK1D BOP1 STK36 TSLIG3A CCDC69 TMEM25 CTSV

Down-regulated or lower (504):
ABCA3, ACADVL, ADORA2B, ADPRM, AFF2, AGAP1, AHI1, AIFM2, AIG1, AK4, AKAP10, AKIRIN2, AKNA, ALDH1L2, ALG12, ALKBH5, APOBEC3C, APOLD1, ARB2A, ARC, ARHGEF2, ARIH1, ARMCX2, ARRDC3, ASNS,
ASS1, ATF3, ATF4, ATF6, ATP2A2, ATXN10, B3GALNT2, B4GALT1, BAZ1A, BCL2L13, BEND6, BHLHE40, BICD1, BKGD, BMP2, BNIP3L, BRD1, BRI3BP, BTG1, BTG3, C11orf96, C12orf57, C9orf72, CACNG4, CALCB,
CANX, CAPN2, CARS1, CARS2, CCAR2, CCDC163, CCDC25, CCDC59, CCNB1IP1, CCND2, CCNT1, CCNY, CD44, CD99, CDCA2, CDH19, CDPF1, CEBPB, CEBPG, CEP112, CEP290, CEP57, CERK, CERS1, CFAP73,
CHAC1, CHST3, CLU, CNOT10, CNOT7, CNRIP1, CNTN4, COL2A1, COLEC12, COLGALT2, COX10, CPNE7, CPSF2, CPSF4, CREB3L2, CREB5, CRELD2, CRKL, CRTAC1, CSGALNACT2, CSNK1A1, CSNK1E, CSPG5, CUX2, CXCL16,
CXCR4, CYP51A1, DCLK1, DDIT3, DDIT4, DDR2, DDX50, DENND2B, DENND5B, DLC1, DNAJB9, DNAJC3, DNAJC6, DOK1, DPH5, DPYSL2, DRAM2, DSG2, DUSP12, DUSP16, EDEM1, EGR1, EIF1, EIF2AK3, EIF2S3,
EIF3D, EIF3L, EIF4B, EIF4EBP1, EIF5, ELP3, EMID1, EMP3, ENO2, EPN2, EPRS1, ERO1A, EXTL3, FAM216A, FBXO34, FCGBP, FCHSD2, FDFT1, FERMT2, FGF13, FGF21, FKBP10, FLRT2, FOS, FOSB,
FXR2, FYB1, GAB2, GABARAPL1, GADD45A, GADD45B, GALP, GARS1, GFPT1, GID4, GMNN, GNAZ, GNG4, GOLGA8B, GPR137C, GPS2, GRB10, GRPEL2, GSTP1, H1-0, H1-10, HERPUD1, HHAT, HHIP, HILPDA,
HMGCS1, HMOX1, HOXB9, HOXC11, HRK, HS3ST3A1, HSP90B1, HSPA5, HYOU1, ICA1, ID1, ID3, IFRD1, IMMP2L, ING1, INSM1, INTS10, INVS, IQCB1, IRF2BP2, IRF2BPL, JADE3, JMJD1C, JOSD1, KCNJ8,
KCNK1, KCTD15, KCTD9, KDM7A, KLF10, KLF4, KNTC1, KRCC1, LARP6, LARS1, LETMD1, LGALS12, LGR5, LIMCH1, LONRF1, LOX, LPAR3, LPIN1, LPL, LRIG3, LRRC49, LRRC8D, MACO1, MAGT1, MAL2,
MANF, MAP2K4, MAP7D2, MARK3, MARS1, MBNL2, MCAM, MCPH1, MDM2, MEF2A, MEX3C, MFHAS1, MGST1, MIS12, MIURF, MOAP1, MPRIP, MRC2, MSRB3, MTHFD2, MTMR9, MTRFR, MUSK, MYOM2, NAA25,
NALCN, NBPF15, NCOA3, NDNF, NDRG1, NEFL, NEFM, NEK9, NELL2, NFIL3, NFKBIA, NFXL1, NHSL1, NIBAN1, NIPAL3, NOP53, NPTXR, NRCAM, NRN1, NT5C2, NT5C3A, NT5M, NTN1, NUCB2, NXN,
NXPH4, OS9, OXCT1, P3H3, P4HA1, PAFAH1B1, PAPPA2, PCDH1, PCK2, PCM1, PDIA4, PDIA5, PDPK1, PDXP, PGM3, PHGDH, PIGL, PIP5K1A, PITPNA, PITPNC1, PLAGL1, PLAT, PLD6, PLEKHH1, PLOD2,
PLPP5, PLXNC1, PMS1, PNMA1, PNMA2, POGLUT3, POLR3D, PPP1R12C, PPP1R15A, PPP1R3F, PPP2R2A, PPP2R5E, PPP4R3A, PRIMPOL, PRKAB1, PRKACB, PRKN, PRRX1, PSAT1, PSD3, PSPH, PTCHD1, PTPN9, PYGL, RAB2B,
RABEP1, RAMP2, RAPGEF3, REEP4, RELB, RELN, REPS1, RFLNB, RFTN1, RGS16, RGS7, RHOT1, RIMKLA, RIN3, RMI1, RNF167, RPL22L1, RPLP0, RTCA, RTN4RL1, SACK1G, SALL2, SAMD1, SARAF, SAV1,
SCARB2, SCARF2, SCIN, SCO1, SEC24D, SEL1L, SENP3, SENP6, SESN2, SETBP1, SFRP1, SGCD, SH3GLB1, SH3PXD2A, SHC2, SHMT2, SINHCAF, SIPA1L1, SIX1, SLC16A9, SLC1A3, SLC1A4, SLC25A37, SLC25A6, SLC33A1,
SLC35D1, SLC35F1, SLC35G2, SLC38A1, SLC38A2, SLC39A14, SLC3A2, SLC43A1, SLC6A15, SLC6A17, SLC6A8, SLC6A9, SLC7A1, SLC7A11, SLC7A5, SLFN11, SMDT1, SMOX, SNAPC1, SND1, SNX9, SOCS2, SORCS1, SPIRE1, SPON1,
SRGAP2B, SRR, ST3GAL3, STC2, STMN3, STX16, SULF1, SULT1A1, SUMF2, SYAP1, TARBP1, TASOR, TBC1D15, TBC1D5, TBC1D9, TES, TFRC, THAP4, TIMM9, TLCD3A, TLNRD1, TMBIM6, TMED10, TMEM106C, TMEM116,
TMEM132B, TMEM45A, TMTC2, TNFRSF10A, TNFRSF10B, TNFRSF10D, TNFRSF12A, TNFRSF9, TNKS, TNNC1, TOB2, TOX3, TP53I13, TRIB1, TRIB3, TRIM35, TRIM9, TSC22D3, TSHZ3, TSPAN2, TSPO, TSTD1, TTC17, TTC19, TUBE1,
TUSC3, TVP23B, TVP23C-CDRT4, TWIST2, TXLNG, UBE2G1, UBE2QL1, ULBP1, ULK2, UNC119B, UNC13A, UNC5D, USP1, USP44, VAPB, VEZT, VGLL4, VSIG2, WARS1, WASL, WNT9A, WSCD1, XBP1, XPO7, XPOT,
YARS1, ZBTB21, ZBTB39, ZBTB8A, ZCCHC12, ZCCHC8, ZDHHC22, ZEB2, ZFAND1, ZFAND3, ZFX, ZNF12, ZNF268, ZNF286A, ZNF354C, ZNF362, ZNF395, ZNF410, ZNF451, ZNF551, ZNF581, ZNF606, ZNF627, ZNF711, ZNF740,
ZNF746, ZNF84, ZNF92, ZRANB3
